Set: GSE149901 2 V 1 ANLOTINIB HUMAN
Species: Homo sapiens
Database: Enrichr library RummaGEO DrugPerturbations 2025
Study: GSE149901
Set type: genes differentially expressed after treatment with a drug or compound
Resource: https://rummageo.com/

Up-regulated or higher (1607):
TPSG1, H2AZ2, SPOCK1, GNB3, ST3GAL5, NDUFC2-KCTD14, PSMG1, ADGRB2, RAN, PROSER3, NUBP2, AP1B1, USP17L11, POP5, C22orf39, NHERF2, NDUFC2, CCNI, CTSB, DYNLL2, STK24, ANPEP, CAPRIN1, RPN1, STMN1,
PPIL1, GINS4, MRPS34, WDR18, SLC2A4RG, PSAT1, CHCHD1, MAB21L2, ATP8B3, NSFL1C, LMAN2L, MDFIC, RAD51C, DSCC1, TM4SF4, CHAF1B, POLR2D, CCNE2, PHGDH, MACROH2A2, MIS18A, TRABD2B, TTF2, RCBTB2, EDF1,
SAXO6, PRELID1, UNG, CLN6, DONSON, TECR, TRPV4, BIRC5, CDCA5, TRAP1, RAB36, SH2D4A, AMMECR1, POLR1A, RUMY3, PDAP1, GAS2L3, CNTROB, RTTN, KCNH3, PSMB7, MYBL2, DPEP2, GLB1L, CDC45,
TNNC1, KIF2C, NEURL1B, ZDHHC16, BANF1, KIFC1, GJB1, ABHD10, BSCL2, SHC1, NIF3L1, CBX1, TGFBI, SLC29A1, CRMP1, MACROH2A1, FKBP3, TRIM28, HP1BP3, MARCKS, CAMK2G, KDM8, FAIM, PRADC1, SLC4A11,
MRPL23, MTCL2, PCLAF, EBNA1BP2, MTSS1, MAD2L1, KCNMA1, PTP4A2, PPA2, RNF121, RFC4, LSM2, POLE4, CDAN1, NCAPH2, HNRNPR, KLHDC3, CCDC85C, ALDH16A1, TPM3, GPRIN1, BAHCC1, WDR76, FAABTP, POLDIP3,
RFC3, BRD8, CHCHD2, PIAS3, EPN1, XRCC5, COL17A1, MRPL30, C8orf33, DYNC2I2, TMEM14A, LRR1, KIF24, TUBA1B, F13A1, COXFA4, ICMT, NEMP2, CGNL1, TRAPPC4, PSMD2, BOLA3, NECTIN1, TOR2A, PIGQ,
ETFB, NUP188, PI4K2B, STIL, KEAP1, HMGN2, CD163, GPNMB, NLRP4, SYT6, SCARA3, CELA1, SACK1D, SAMHD1, PBX3, STAT1, HNRNPM, PTTG1IP, ZMYM3, DNAJA1, CHDH, DNAAF3, TNS2, LRRC45, RASSF7,
CNOT9, CCDC74B, UBE2A, GALNT10, BRMS1L, RGS2, ENPP1, DPYD, KIF20B, FMNL3, PDLIM7, DKK1, SFT2D2, PFN1, CALM2, CAPZB, PSMB3, SDSL, NUP205, FIZ1, KPNA2, SH3BGRL3, KIAA0319, ASF1B, RPL41,
SIN3A, AFAP1L2, CDC6, PSMB2, GRB14, TMEM107, DOCK2, ANXA8L1, SERTAD4, UBE2L3, CEP131, DDX6, STOML1, IRAK1, ANKS4B, TIMM17B, GAL3ST1, ARHGAP11A, GGCX, CHIA, RUMY4, AURKAIP1, PAPPA2, DNMT3B, ENTPD2,
DARS2, RSU1, POLE3, ARL2BP, CSNK2A3, PKM, DMTN, PRR11, TXNDC12, PRPF38A, YWHAZ, C19orf33, MSH6, LFNG, GTF3A, BLOC1S1, HDGF, FKBP10, KLF2, SRSF3, HTR1D, SUV39H1, CENPM, PRIM2, TPM4,
SF3A3, XRCC2, GNPDA1, RNF26, SGK3, PAQR4, VIL1, PARK7, LBR, TFCP2L1, TONSL, CALM1, NRGN, RNF167, VSIG10, SUFU, TFDP1, TRIOBP, CDC42EP4, BLM, VSIG10L, ABCB8, HNRNPC, IDH3B, HACD2,
SLC13A2, PHACTR4, TDP1, PITX1, PSME1, HMGA1, TM2D2, NCAPH, CNN2, DDC, CAPN5, CYBA, HABP2, ATAD3C, BRCA1, PSMD3, CRYM, SEC61A1, EIF3I, SERTM2, NCAPD3, TMEM258, SKA2, SEC22B, ZFP36L2,
AUNIP, VIM, CKAP2L, PFKL, OTUB1, FANCB, ILF3, SAPCD2, PARP1, ALG8, MESD, MRPL37, SSBP1, MYH14, THOP1, TEX19, VTI1B, TXNDC17, AHCY, POLE2, PMF1-BGLAP, ANP32E, PARD6A, CHAC2, HEXIM1,
RAB31, INIP, THOC3, CWF19L1, CACNA1S, MTMR11, UBTF, POMP, TIPIN, PSMB5, PRDX4, NPTXR, ARHGAP26, GANAB, CAV1, IPO5, FGFBP3, TCTN2, HMGB3, ZW10, ELFN2, POGLUT3, RAB43, HRURF, UBE2G1,
MRPL51, SF3B4, CAMKMT, BORCS7, RANBP1, YWHAE, MND1, RFWD3, CENPS-CORT, HRNR, NUCB2, PLPP4, ZNF530, HSPBP1, PRKCA, PYDC1, WNT7B, EPHB2, TNFRSF19, UBQLN4, TEX261, KIF7, CDK5RAP2, GSTCD, POLK,
TROAP, TMEM106C, CAMK2N1, MINDY4, PHF23, RBM8A, GGCT, ANKRD35, MXD3, NGRN, FHOD1, TMEM143, MCM7, FZD2, FCHO1, ANLN, FIRRM, STX1A, RASSF2, ODF2, ADAMTSL3, DGCR6L, RBM23, FANCD2, MYL6,
DEK, ITGB6, SLC25A2, GMNN, EIF4A3, GNG5, SNF8, RFX2, AGO1, RBFOX2, IL1R2, NEIL3, MLEC, UNC5CL, LANCL2, DERPC, INCENP, BZW1, HFE, P4HB, COTL1, PXMP2, EVC, SRSF6, EML4,
CCNE1, SLC3A1, COL6A3, E2F8, KHSRP, HNRNPD, GLE1, SEC14L3, UBE2T, SRP9, NFIX, HMGB2, TUBB4B, HAT1, CHRAC1, MRM2, RUSC1, PSMD8, SNRPD3, TK1, SET, ATP5MC1, SVIP, CRIP2, NLGN2,
CDCA7, SNRNP40, MCFD2, CDCA4, TIPE1, SRRT, ITM2B, HNRNPU, COX8A, H2AX, H2AC21, ATF5, RBL1, PLK1, CAPNS1, PXMP4, SLC18A1, CKAP2, NRM, BIN1, MRAP2, FLYWCH2, ZDHHC12, BTBD6, SLC5A6,
TUBB, HAS3, E2F2, KIF23, TMEM14B, BCO1, SFXN5, SDF2L1, CALU, PLPPR1, ABHD17B, RHBDD3, NSMCE4A, PPIH, NHP2, DOK3, HJURP, PEX11B, PPP4C, BCL2L12, MEIS2, DNM1, YWHAQ, PRIM1, LIMK1,
LSM6, SH3KBP1, PPP1R16A, MICOS10, FOXI1, INTS7, GPR39, ERLIN1, STRA6, TNNT1, HAUS4, SGO2, NASP, KIF15, FKBP9, CEP128, PIGU, SUN2, PRRT1B, MALL, IGSF3, CBFB, ZWILCH, RAVER1, SPC25,
KIF20A, UFD1, DEPDC1, RAD51AP1, SLX4, ADISSP, CDC7, PPP1R13B, PRTFDC1, CHGB, TAGLN2, HASPIN, PAX5, HNRNPUL1, MRPS11, CACYBP, PITHD1, ARPC2, ADH6, PPM1G, GNAI2, GLG1, HDAC6, ANAPC15, CDC20,
ATP9B, SLC9A7, GPSM2, TMEM51, MIXL1, TRMU, BUB1B, RELL1, FECH, PAICS, CCNB1, NSD2, NUDC, CDK1, LMNB1, LAGE3, LEFTY2, PSRC1, CHLSN, PTBP1, NUP155, CHTF8, PHLDB1, GOLT1A, UQCRC1,
FAM161B, KIF11, GLI3, NUDT1, ABCA1, RECQL4, PARPBP, DCAF7, PSME3, HIVEP3, FAM111B, HNRNPA2B1, PSMD11, PRNP, TMPO, ITIH2, DAZAP1, VMA21, ADORA1, SOD1, ATP5F1B, FANCC, PLCXD1, TCFL5, BAMBI,
SIRPA, ITM2C, ITPKA, SNRPG, NAV1, TEDC2, HYLS1, SNRPC, B4GALT4, FRMPD3, WWTR1, SNRNP25, MCM4, RCC2, TCOF1, DTL, SKA3, PML, TOP2A, KBTBD4, CRELD2, FANCA, SNRPF, NUP62CL, TM9SF1,
CLSPN, EEF1D, LAPTM5, DDOST, LSM3, UNC13D, PDIA4, C5orf34, CHEK2, ELAVL1, SLBP, FAM111A, OLFML3, KRT32, SLC39A10, ARPC5, ATAD2, NACC1, HELLS, ENHO, WRAP53, MAGI3, UBR7, BCL7C, CCNB2,
PPP1CC, PRR15L, APOBEC3B, ZNF488, SMUG1, OLA1, NAA10, LRRC75B, ZNF724, SMIM10L1, PPP1R14B, SPCS2, PRR14, FOXA1, POLE, CDH6, ERCC6L, PDZD2, GINS3, CDKN3, STMN3, DCLK1, RFC5, USP39, CAMKK1,
ZMAT2, SP2, PDXK, NCAPG, TXNDC5, APMAP, TPX2, SEMA6B, RUMY2, PRDM8, CTNNB1, KIF4A, SNRPB, SPEGNB, PPP2R5D, CASTOR2, SERPINA1, CTSV, CENPI, MSH2, CDH17, CDCA8, TRAM2, SUPT16H, SGO1,
TAGLN, JPT1, HNRNPA1, KNL1, PRODH2, TOMM22, POLA2, HNRNPL, SDHA, WSB2, SAMD11, FKBP5, ELP6, CDT1, EPHB3, EMC9, CHST12, SEPHS1, RHOA, EFR3B, SMOX, EIF5AL1, GPAA1, EHF, NDUFS8,
ABCC12, DYNLL1, SPATS2L, PRDX3, NID1, PACSIN1, HSPA12A, LSM5, BMAL2, HR, KANSL1, COPS6, HMGN1, ARF6, RNF128, RUVBL1, MYL7, ZNF385A, SMARCC2, LPCAT1, CDK2, RBMX, SPA17, CENPU, CYP2S1,
REXO5, GEN1, PABPC4, GTF3C6, XTBD1, ACBD7, PFAS, NCAPD2, GTF2F1, TRHDE, IPO9, CKS1B, HAUS5, ESAM, ABR, H2AZ1, PARP2, ITGA10, RMI1, SFPQ, RTKN2, MAT2A, SYNGAP1, CDK2AP2, PMEPA1,
PAGR1, DGCR8, SMPD4, CDC25B, TOMM34, CDC27, CDCA2, PCNT, ALOX5AP, H3-3B, LRIG1, NETO2, VCP, SSRP1, TTK, ISOC2, TPI1, ST20-MTHFS, BUB1, ARRB2, ATF6B, CENPH, PNPO, B4GALT5, NDUFS2,
UPP1, SLC25A10, NOL12, CNRIP1, POLA1, ZNF714, POLR3H, CBX2, TMEM37, HNRNPH3, HMGB1, PDGFRA, PFN2, UROS, KCTD6, HAUS8, RNASEH2C, ECHS1, NUP107, TIMELESS, C11orf98, ASPM, HAUS7, CA9, YEATS4,
TMEM237, H2AC20, TMEM214, ECE1, RALB, FBXL19, NUP85, PPDPF, POLD3, MMP7, PSMB1, PLK4, EED, TCTA, KHK, EXO1, IGFLR1, KIF14, HIRIP3, C1orf53, C4orf46, AKT1, TRIM59, EXOG, RDM1,
AGPAT2, CENPN, ERH, AP2S1, MMD, ADCY5, PSENEN, NT5DC2, CDCA7L, NGEF, KDELR1, MDC1, GINS1, TSLIG1, DLGAP5, SAFB2, CEP78, CDC25C, ESCO2, MCM6, FAM20C, GALNT2, TSEN15, NUP210, MPDU1,
ACSS1, PKDCC, CREG2, TCF7L2, PSMB6, DNAJB1, CXXC5, CACNA1D, PRPS1L1, MELK, ARHGAP11B, RAD54B, PSME2, DCLRE1A, TESMIN, PBX2, ADA, CYP2W1, COL5A1, NDUFB9, BCL3, RPS26, MYADM, BRI3BP, TP73,
VWA1, TRIM6-TRIM34, IMPA2, CBX5, TAF5, NUSAP1, TUBGCP3, SLC25A42, FIBP, NCSTN, LIX1L, MRTFA, CENPL, TARBP2, BSG, DTYMK, NOSIP, DCLRE1B, ACVR1B, TRIR, TAX1BP3, PPM1B, TUBA1C, BRIP1, SPDEF,
NCOA5, SKA1, SFMBT1, XBP1, CFAP206, PIH1D1, VDR, JTB, HYOU1, NCAPG2, EME1, DNLZ, CCDC163, MYO5B, GAS2L1, RCC1, RRM1, BUD23, ALDH2, ATP5MF, SMC1A, CRTAP, ITGB3, TCF19, SCGN,
SNRPA, EDAR, CENPP, BLMH, VDAC3, HNRNPH1, PCK1, FZR1, SAAL1, ASRGL1, BARD1, ANP32B, RPL39L, GFUS, RNF103-CHMP3, MORC4, CYREN, CTDNEP1, RAD51, SAE1, GBP1, SUMO2, PSMC3, NUDT21, PSMC1,
NME1, HNRNPUL2, NPPC, STK32A, GLYCTK, ACOX2, VAV3, HDAC1, NIBAN2, H4C15, RAB3D, ID1, NTRK3, PSMD13, AMACR, PRC1, B9D2, RPN2, ZWINT, NDUFS7, TACC2, ITGAE, PTMA, DACT2, SRSF2,
CCHCR1, KNSTRN, YBX1, UNKL, COX16, ZCWPW1, NMU, HTRA1, MRPS16, EFCAB11, YWHAB, CSE1L, NUF2, TRA2B, CEP15, FAM120A, TMEM179, EFNA4, COX20, PTMS, IDH2, NDOR1, POC1A, ORC6, NRP1,
XPO7, RHNO1, CENPX, GRAMD1B, CDC37, DEPDC1B, ACADVL, CD320, GCDH, CYP26A1, TRIM9, NRP2, LRRC59, B4GALNT3, MEA1, SLC44A2, EHBP1L1, CENPW, MTA2, RPL35, POTEJ, SIVA1, MEPCE, DCTN3, POTEF,
MED7, SOX13, SERPINH1, ARL3, XRCC6, COL7A1, PPP5C, CHAF1A, WDR62, FBXO5, TADA3, FANCG, MRPL40, PLCH1, CDCA3, IL18BP, ADAM15, TNS1, IQGAP3, ACTL6A, C11orf68, DCX, CEACAM6, THAP7, CENPO,
DHX9, B4GALNT1, LAS1L, DNAAF19, B3GNT6, UBA1, OARD1, CKLF, SAMD1, LDLR, DUT, OIP5, CIP2A, PABIR2, NR2F1, USP5, SMAD7, ARSI, SEPTIN2, CPNE2, CDK16, VANGL1, WDR54, SEMA4B, PABPN1,
CLDN10, TAF15, ARHGEF39, RMI2, TSC22D3, HNRNPA3, AP1S1, PRPF31, POP7, REEP4, INTS10, SH3GL1, CHEK1, TESC, NQO2, PDZD11, AURKA, ADAMTS15, ANKRD52, ACP2, PSMD1, SPDL1, UXT, TPGS2, MKI67,
SNX7, RPS6KA4, CRYBG1, ATRAID, U2AF2, PSMD14, SLC25A5, MAP4K4, TRIM55, NUP43, PSMA1, MZT2B, CHD3, ENO1, MSRB1, YIF1B, KCTD17, C2CD4C, AP1S2, KHDRBS1, FBL, SRSF9, RAD18, CAMK1D, WDR90,
ADGRE5, TCP1, CKAP5, PQBP1, NEK2, OAS3, ERI1, DIAPH3, GPR137, CDK2AP1, MOK, DSN1, IGF2, GABBR2, CTAGE9, CCNA2, CNPY4, DHFR, KIF22, CDK5, NINJ2, GRK6, HROB, BRK1, SHCBP1,
ARHGEF40, USP1, RAB14, NUCKS1, NONO, SAMD10, ANGPTL4, C6orf47, RBBP4, RPS6KB2, CTSE, CIB1, CNTNAP3, OLFM4, MNS1, TM4SF18, FOXRED1, FAM89B, CSTF2T, PSMC3IP, GSTO1, MYL9, KMT5C, MORF4L1, FBF1,
KRT81, TIMP4, KIF26A, PVALEF, CHD1L, ISLR, RET, SEMA3C, SQOR, SPRY4, MTFR2, POLR2F, LTBP3, CMC2, CALB2, EIF4E2, MTBP, EFTUD2, TXNL4B, ACTG2, HIKESHI, SAMD15, POLD1, KPTN, PIMREG,
ILF2, RABL6, IL13RA1, MICALL2, ERMAP, VPS72, RTN3, MISP, TMEM233, TMA7, CPNE1, ARF3, AGTR1, PSMC5, GINS2, KIF12, ARHGAP19, NDE1, HDAC3, MYCBP, PRICKLE2, TM4SF1, CASKIN2, RIPPLY1, RXRA,
FBXO43, PCNA, SAPCD1, PTGES3, ARL6IP4, CHTF18, AP2B1, PECR, KDM4D, SHMT2, E2F1, CDKN2C, C18orf54, EFNA2, PLP2, PLCB3, DDX11, UQCRQ, DNMT1, AMIGO3, FRMD4B, DHRS3, POLR1B, DNA2, CDC25A,
POLR2J, SLX1A, ZNF467, NOP56, SLC4A4, TIMM50, ZNF511, NUDT15, C21orf58, ANKRD44, WDR72, DZIP1L, SERTAD3, RACGAP1, PIP4K2A, CERK, RASSF3, AURKB, RHBDL3, SLAMF8, ABTB3, RGS3, BABAM1, SNX5, MRPL11,
MNX1, CORO1A, PSMC4, SREBF1, RNASEH2A, SLC25A15, IFT22, CENPF, SMCO4, NDUFB11, PDIA3, LGALS1, PRMT1, KLF7, SLC68A1, FRMD4A, ADI1, TICRR, PPP1R3C, IQCC, PBK, AARS2, RNF43, UBB, COPS3,
TAOK2, NDC80, ITIH4, SYT13, CENPA, FAM149A, PLEKHA6, CTCF, PHF19, CENPV, HSCB, TELO2, ITPRID2, ALYREF, PLXNA4, TNFRSF1A, PLXNA2, FLRT2, COMMD4, TMEM39B, HNF1B, IGFBP4, TUBG1, UNC119B, TAF6,
SENP1, NAA40, MCM8, DPCD, IL17RB, FIGNL1, DCPS, LDHA, TRIP13, TGM2, PTTG1, ITGA6, SKIL, MYLIP, MBOAT1, TBCD, SFR1, ELOVL2, ACTL8, TGFBR3, GRPR, RAD54L, SPC24, FAM25G, SRMS,
NT5E, H2AC11, USP13, PSMA7, NRARP, FAM110A, ANP32A, GMPS, WBP11, NAP1L4, GLB1L2, BORA, DCXR, SSNA1, NABP2, LMNB2, RGS4, METTL17, GNPNAT1, CLSTN1, GAMT, HAUS2, TFAP2A, KCNS3, CNOT11,
AXL, NR1H4, FOCAD, ABCG1, DAND5, NDUFS6, MARCKSL1, MPHOSPH9, CENPK, HOXC4, FKBP1A, CDRT4, DBF4B, JPT2, DRAP1, SEMA5A, PKMYT1, POLR2I, DNAJC9, STARD8, MILR1, PKN3, SMIM29, RUVBL2, RRAD,
AP2M1, KPNB1, SYNPO2, SMC4, PPIB, CYP24A1, NDC1, NDST1, SLIRP, PYGO2, TSNAXIP1, EPB41L2, MCM10, ETV5, SSBP3, RBBP7, RASL11A, BRPF3, DRC8, ESPL1, UQCC2, ROGDI, DOLPP1, SUOX, RUMY1,
TUBA4A, FMC1-LUC7L2, CCDC34, RTN4IP1, MATN2, MAZ, SFXN2, COL13A1, CALM3, ITGB4, CEP76, DPYSL3, LYPD1, RNF145, KCNH8, SLC37A4, MYBL1, TRAIP, IGFBP3, PIF1, ANKRD18A, NDUFB2, POFUT1, BUD31, ECT2,
FCGBP, SMIM44, CISD3, B4GALT1, TOE1, PLOD1, TLE3, TACC3, MRPS24, SUSD4, EMP2, SIGIRR, KIF18B, PA2G4, CCDC167, LSM4, LIAT1, ZSCAN5A, EML1, HSPA5, DHDDS, ACOT7, RPA3, CCNF, NDUFS3,
TEDC1, PRDX2, RAB1B, IGFBP6, SOAT2, PARVA, SDC3, UHRF1, NHSL1, SEMA3E, CLDN2, SPATA33, ICAM3, PRKDC, MCM5, SLC39A3, FAM222A, PRAMEF18, SLC22A3, SRSF7, PABPC1, GOLGA6L6, KCNK5, ENTPD8, AAAS,
MRPL52, FOXM1, RPL22L1, UBE2C, OLFM1, FKBP1C, DDX23, CASP2, NAA38, SPAG5, SF3B3, PRPF38B, FANCI, HMMR, MYH16, TALDO1, FEN1, HNRNPK, ARPC1A, ATAD5, PGAM4, TXNDC15, MSN, RCCD1, SPOUT1,
PRDX1, TIMM23, LAD1, AGPAT1, RPS10-NUDT3, SPCS1, RTL6, PSMA2, LMF2, RFC2, GGT1, IMPDH1, PDIA6, UBE2E3, PFKFB3, CD81, PPP1CA, TP53RK, BUB3, GTSE1, ARL6IP1, DZANK1, PSMA4, CGB8, HDDC2,
ARL4C, MRPS7, CALR, CSMD2, MYLK2, FURIN, IL1R1, DRC10, CSTF1, XRCC1, TARDBP, MCM3, ENY2, PSMB4, TOMM5, PPL, DPY19L1, SLC44A1, LSM7, RPSA, ALKBH4, TIMM10, EZH2, RTEL1, RRM2,
SNRPD2, LMAN2, PAXX, HNRNPA0, TOX2, TYMS, WDHD1

Down-regulated or lower (1329):
NKPD1, BLNK, TCP11L2, SWAP70, CYFIP2, RPL3L, GJA3, FGF18, BRIP1, FDPS, PLA2G4C, EEF1A1, ADRB1, TEP1, TRIM54, DPP4, GSDME, SREBF2, PPP2R5B, ACTBL2, MIB2, BEST4, ANO9, SMIM43, ATP6V1C1,
MICAL1, ENO2, ABCA5, TMEM45A, ADAP1, ZNF516, RUSC2, TRIM67, CNPY1, ACOXL, STXBP1, ZHX2, INHBA, PRKCH, PANK3, RCAN2, LRMDA, SLC17A5, BAIAP3, TMEM270, CRACD, FOXP2, F2R, KRT23, DRAM1,
SOWAHC, ALKAL2, HMOX1, NTN4, KANK3, MAPT, NEDD9, NUPR1, RNASE7, UPB1, SLC29A2, ANKRD1, CTSS, SLC38A1, CD36, GRIK4, PLPP1, MYO6, PNMA6A, DDIT3, RUNDC3B, WIPI1, ANK2, KCNT1, PSG5,
NR4A2, RAB29, SLC67A1, CXCL6, WLS, STC2, KLF8, ARHGEF37, FOLR3, GCLC, FYCO1, OVGP1, SNX30, SQSTM1, SEMA3D, SYT1, SNX18, BMP8B, STING1, FLCN, SYNE1, CEP295NL, DRAXIN, CYTH3, UBE2H,
BATF3, GPC1, KLHDC7A, SMIM10L2B, ADAMTS16, PLD6, UNC5B, DDR2, PLPP3, PLCXD2, MAP3K7CL, SHISA9, ALOX5, PMAIP1, PNPLA7, PROM1, TSC22D2, CPEB2, GFOD1, NPM2, CHST2, PDLIM1, GOLGA8A, STX3, PLA2G10,
MYL1, HCN4, LVRN, NRXN3, CXCL1, NAV3, TMEM217, VWA7, OSTM1, CCND1, EGR2, PELI2, GOLGA6L4, PLA1A, GUCA1B, PRODH, SLC9A2, TRIO, OR2I1, OSGIN1, MYO16, TAMALIN, GARNL3, CALHM4, BCL11B,
INMT, CCR3, KYNU, CLIP4, KHDRBS3, THSD7A, NR1I2, TMEM178A, TMEM130, TNFRSF10B, CCDC85A, MAF, SLC1A3, DDN, SLC19A2, MGAM2, SPATC1, MCAM, KCTD19, PPM1K, TMCC3, SHISA4, ACSS2, TNFSF4, CLDN9,
FMNL2, H2AC4, MRAS, NGF, CRIM1, FSTL4, DHCR24, PRUNE2, SPX, ABCA13, ALS2CL, KLF9, FAM169A, PATL2, TMOD2, AMPD3, CEACAM1, AARD, N4BP3, MDM2, CCDC62, PPARGC1B, BCL2L1, TSKU, GPRC5A,
GET1-SH3BGR, ATG9B, MT1F, CTSF, ALAS1, UBE2QL1, SOD2, IER5L, FKBP6, KLF5, PREX1, ANKRD29, ANKRD36C, ANKRD6, KDM7A, HMGCR, NANOS1, SULT1C4, MYO18B, LRRC36, ACSL4, PFKFB4, MTNR1B, NCF2, DOCK11,
CXCL2, NUAK2, PTPRB, RGPD8, KCTD12, GRAPL, NDRG1, USP17L15, CIROZ, MGLL, SSUH2, GPM6A, RAB6B, HMCN1, PTCHD4, DHCR7, TNFAIP3, ZFYVE27, RASA4B, SERINC1, JUND, SLAMF7, MROH1, HEG1, LMBR1,
RUNDC3A, STX11, HAPLN3, LBHD1, PCDHGB4, FBN2, DDX43, ERFE, PDGFD, NPC1, RGMA, SAMD4A, ENPEP, NLRP1, ASPNAT, CETN2, LONRF1, LOX, STX1B, DUSP12, USH1G, TMEM192, FBXO2, EGR1, MARVELD3,
CLDN16, TMCC2, RAB38, DAAM1, TMC8, GGT7, MFGE8, H3C7, MXI1, FNDC3B, RHBDF2, NINL, PSG8, PDZD7, NIPAL1, PLB1, NPC1L1, TGFB2, MCOLN1, C5orf63, C1QTNF9, SLITRK4, DCAF4L1, AKAP6, DLX3,
BACH2, GALK2, UTP25, ACER2, CD22, RASGRF1, ACADL, ACSM1, INPP1, P3H2, MSANTD3-TMEFF1, SYNPO, NPIPB5, MEF2D, GPR137C, ZEB2, ITPR3, PCDHGC4, NABP1, TARBP1, TFRC, TSC22D1, HSD17B7, TMEM131L, MUC20,
BBC3, PROS1, GNS, CYSTM1, SIPA1L2, FRMD5, NCALD, PCDHA11, SELENOS, EBF1, KRT4, SESN1, GOLT1A, PRSS8, C6orf132, ESM1, WDR81, SLFN5, SLC6A8, WASHC2A, VTCN1, FLG, IL1RAPL1, DTNA, CLASP1,
WASHC2C, PHGDH, ALDH1A1, INSR, PLEKHG1, NSDHL, TNFSF9, RRM2B, ATOH8, SAMD5, GRAMD1C, SMIM36, GABRR2, CMYA5, B3GALT1, TMEM156, ERICH1, ESRRB, ABL2, GOLGA6B, H2BC21, ELOVL6, C2orf92, PTPRU, PCDHB16,
NT5C2, TMEM86A, RAB11FIP4, ARMH1, MAP1LC3B, PYDC5, TMEM144, MAP1B, HMGXB3, SEPTIN4, NPRL3, SNX8, XIRP1, HES2, SEMA4A, RDH11, GASK1B, NCR3LG1, ARHGAP9, PPP1R14C, WBP2, INSIG1, CLIP2, DNAJB2, COL11A2,
SPANXN3, ZNF337, SLC26A9, FRMD3, EEA1, ABCB4, CLSTN2, NECTIN4, TUBA1A, CHKA, APP, APOC1, ZNF804A, P2RX7, DCAF4, CYP4F11, SPON1, RNF152, ERBB3, CYGB, HES4, FGFR2, MEGF6, ATP2A1, PPP3CA,
TAB3, DENND3, RELB, TBC1D9, PLEKHM1, CLDN12, KLHL24, SAMD8, KLHL21, SPON2, UGCG, STARD4, TINCR, CHRFAM7A, SRGAP2, GCSAM, FAXDC2, WNT9A, PHLDA3, PRTG, TMEM170B, SC5D, CACNB1, SOAT2, CAPN12,
LZTS3, PGM2L1, SUSD2, VPS13C, ERO1B, SLC34A3, PSTPIP2, TMEM120B, USP53, NPIPB9, TLE4, SFTPA2, NCOR2, ANKRD24, ALDH1L1, BEX4, SRPX, ZNF778, PPARGC1A, TFEC, CLCN6, RASGRP3, HIVEP1, IFITM10, MTHFR,
PRR16, RUBCNL, SPIRE1, ABRAXAS1, ACVR1C, CKB, PLXNA3, FFAR1, RNF19A, ZNF704, GADD45A, SV2A, APOE, PROX1, KCNJ12, TANC2, SEC14L2, TMPRSS11E, FCRLA, GCNT4, CYP4F2, CYBRD1, TTLL3, DNHD1, RTL5,
PRXL2A, UNC13A, NALF1, TAF7L, IGF2R, GJB3, SOX5, ABHD3, SCN4B, CRACR2B, CREB5, IDUA, TAAR1, TRIM16, TNNI3, THBD, TRIM74, SNAI3, TRAPPC6A, ZNF841, PDGFRB, PIEZO2, PCDH11X, TBX3, FADS2,
BTG2, PDE2A, ACTA2, ACHE, PPP1R15A, UGT1A6, CDK18, TRIM72, MVD, LY96, SYPL2, HDAC5, C1QL2, TNNT2, ULBP1, CXCL8, DUSP10, TCF7L1, MCOLN3, SAV1, LEPROT, RBM20, TNFRSF10A, PKD1L2, ZMAT3,
METAP2, SOCS2, MAFK, SLC5A3, BICC1, NFKBIZ, GASK1A, TDRKH, CPNE7, SEMA3B, ATF3, C1S, LGALSL, SNAP91, ANKRD33B, FBN1, GPIHBP1, ANO4, KLF6, MYL12A, OAS1, APOD, KLF4, LPIN1, SLC51B,
LIPC, MUC19, AK5, CTNS, DTX4, FAM171A1, ACR, RGCC, LAMP2, ID4, DUSP8, SH2D3C, SERINC5, NYAP2, RAB3IL1, IPCEF1, CYB5B, CDPF1, SUSD6, RND3, GJB4, NMRK2, CCM2, POU2F3, H2BC12,
ATF4, TNXB, SLC3A2, ELF3, RHOD, HS3ST6, PCDHGA2, CCDC78, TRPM6, PDZK1IP1, BIRC3, SLC7A11, EGR4, STK32B, AP5Z1, AMOTL1, RRAD, IRS2, SERINC2, SCIN, ZNF697, SLC71A1, INO80C, ERG28, RCAN1,
MRNIP, GPSM1, GPR87, VSIR, H4C15, SRCIN1, BHLHE40, MSI2, LACC1, WNT2B, TG, PTGR1, GDF15, DAAM2, VASH2, AKAP12, SPAG9, RHOBTB3, ADAMTS7, LTBP4, PBXIP1, PKN1, MGST1, PTPRR, PTPRJ,
DNAH1, PCDHGA1, UBQLNL, HHATL, FSD2, AHR, GPR132, DKK3, RASD1, SOX2, MED13L, AQP7, UPP2, HOXC13, MYO1B, FYN, FAM89A, CLDN1, ARHGEF4, KRTAP2-3, MMAB, SLC16A5, MYL5, N4BP2L1, ABCA4,
SH2D5, SYNGR3, PALM2AKAP2, PPFIBP2, SCGB1D1, CCL28, PAPPA, CNST, PNRC1, LYST, SLC2A12, GDF7, SH3BGRL2, AVPI1, CMBL, RAB7B, AKR1C1, RAB32, PYGM, ZBTB34, ATP6V1E1, KCP, ELMO1, ARHGAP42, EPB41,
IMPG1, ACOT1, FAT4, EXT1, FDFT1, RHOB, DOK7, PRLH, ITGA3, SNX9, RIOK3, ABCB1, METRNL, PHYKPL, FOXO3, HSPB2, KCNE3, MPZ, GSDMB, PLCG2, GPR137B, SH3PXD2B, CITED2, TRIM22, PSORS1C2,
DES, AEN, LITAF, CEP85L, SP140, KIF3C, TP53INP1, PLPP6, EGFL7, SMTNL2, CYP4F3, CRYAB, SLC28A3, PCDHGB7, AFF3, ADSS2, SLC16A7, ADAMTS1, TIMP2, HOOK2, AVPR2, HIVEP2, SLIT3, ABHD12, CYP4F8,
MYCL, SCX, TMEM139, BIK, OLIG1, HDAC9, FBXW10B, ONECUT2, LRATD1, RARB, DUSP13A, L3HYPDH, MUSK, PIM3, HHAT, AK7, FAT3, H2AC6, GNE, LINGO1, DUSP16, CSRP1, SLC36A1, SLC6A20, TBC1D8,
CCDC9B, CDSN, PCDHGC5, KCNB1, PLIN2, CSPG4, AKR1B10, FGA, BDKRB1, MYC, CCDC197, ATRNL1, TRIM29, ENTREP1, TOX, GPR35, PLEKHG5, SLCO4C1, NFKB2, RNF103-CHMP3, TMEM45B, LGALS8, SPDYA, LMOD1, CREBRF,
TRIML2, POLR3D, TNFRSF10D, GNPDA1, CHURC1-FNTB, RAB27B, PPTC7, HAGHL, FBLL1, NOCT, PLEKHG7, PDE6A, DNAAF9, SV2B, NFE2L2, TMIE, JMY, GPT, IL12A, EDARADD, EPG5, FBXW10, KRT19, WNK4, ACKR3,
GRM2, AKR1C3, GNA13, OPTN, SPRING1, H1-3, NOXO1, IFIT3, PCYT2, GLIS3, TRIB3, CABYR, SQLE, ZSWIM6, KLHL31, SLC16A12, FOXN3, SNCA, GSTM2, NPIPB3, ZNF460, NPNT, ARHGAP21, GDPD5, HS3ST3B1,
RELN, ARHGAP30, PER3, IQCN, TMEM187, FBXO32, MCTP1, MYOZ2, MFSD6, HRK, ASB2, LY6D, CPEB4, CCSER2, SLC30A3, MAFF, SEL1L3, TTLL2, VGF, NOAZFP, LIMA1, PKD2L1, SHROOM3, ITGAM, MTURN,
IDH1, ARVCF, RNMT, UGDH, ADRA1D, PRELID3A, CDA, ALDH3A1, IFIT2, RNASE4, MOSPD2, SLC4A9, VAT1, CD28, ZFP36, CASP4, LRP1B, HBEGF, ATP10D, PARD3B, TLR9, TMEM265, SERPINE1, ACLY, TNFRSF9,
RBCK1, LATS2, KCNQ3, KLRC4-KLRK1, CFAP65, MARCHF3, PDE1C, FRG2B, RMND5A, GRN, LYPD2, EID3, GAD1, NAT9, HLA-DMA, HSD17B12, NEK8, TTR, SYK, MTUS1, NR4A3, SH3BP5, SH3GL3, CDH23, NDRG4,
CTSD, GPR37, TM4SF19, RASSF6, SCN11A, BLTP1, HSPB8, IFITM5, NFKBIA, SLC38A2, CPA4, SMIM38, TOX4, SASH1, ZBTB10, DYSF, H2AC19, GPR176, HEATR5B, H1-2, OR11G2, HES6, ATP1A2, GPR62, TP53INP2,
ITPR2, BNIP3L, PAQR3, IFRD1, NFASC, HRNR, AMPH, KIAA0040, USP36, PLXNB3, ZSWIM8, FHIP1A, DACH1, SLC2A6, GSTM4, RAPSN, LMTK1, H2BC11, LGALS3, SOWAHB, MINAR1, RUNX2, OR4D1, DEPP1, NBEA,
CBARP, RFPL4A, MICA, NRCAM, GALNT18, ANKRD2, RENBP, ABCG2, KLF11, AKAP9, NUAK1, GMNN, ARHGEF28, NR4A1, HEXA, NPY4R2, TMEM74B, SDCBP, TM7SF2, BEX2, PANK1, GNAL, TREM2, PIP5KL1, PNPLA3,
CNTN3, SLC30A1, CPE, SEMA6D, OR10AC1, SRXN1, AFF4, PER1, SPTBN5, KCNAB2, ABCC2, MGAT4B, GAB2, ABHD4, HABP4, TRIM63, DUSP3, ATP9A, RNF223, OTUD1, XG, DNAH5, EML2, DIDO1, GLUL,
EGR3, DSG4, GAS2L2, EDA2R, PPP2R2B, DUSP5, YPEL3, CALHM1, MAFG, DVL2, GRAMD2B, KIF21B, SLC26A11, SLC22A13, ALDOC, CELF2, HPS1, SLC12A4, H3-7, ADHFE1, TMEM61, ARMCX3, NADSYN1, WNT2, SCRT1,
NPR1, TF, RAB11FIP1, RAB17, RETREG1, KLHL30, KCNJ11, SYNPO2L, STX7, DLC1, HECA, ZBTB43, BTBD19, CSGALNACT1, ENDOU, CD55, BORCS6, CD46, KCNIP1, IL6R, UST, GAL3ST4, ALDH1A2, LTA, IDI1,
CTIF, KDM6B, RASAL1, PIK3C2A, MIMS1, SLC2A3, CSF1, RILPL1, LRRK1, TMEM154, TRIM66, SELPLG, SNAI2, AMDHD2, NPC2, CCN2, SLC15A4, LCN2, EVX1, PIK3IP1, DYNC1H1, ASAP1, LIPG, HKDC1, C3AR1,
TCEAL9, KLHL5, FEM1C, PFKFB2, CCL20, ZNF320, CEL, NPL, RORC, P2RX4, INPP5D, PTAFR, PPP1R3B, TSNARE1, LAMA1, HS1BP3, MMP15, ATP1A4, DHRS12, AKR1C2, CASP1, C19orf67, ARID5B, CHST6, MYO15A,
DGKE, FAXC, WIPF3, H2BC4, ACY3, ADCY8, SERTM1, ENPP5, LSMEM1, PCSK9, NR1D1, CCN3, HLF, ENDOD1, COL12A1, FAM50A, ADGRL3, GABARAPL1, RPTN, MYLK, SDC4, AKAP13, TXNRD1, MSMO1, LDLR,
RHOQ, PIP4P1, TIPARP, PLK2, PAG1, MOSPD1, EDN2, ZDHHC9, BMP2, GLIPR2, IL21R, SLC16A13, HEXB, NSG1, TBC1D10C, ZNF177, TVP23C-CDRT4, EYA4, FA2H, RGS7BP, RABGAP1L, C1QTNF1, VXN, SPOCK2, IGDCC4,
BHLHA15, CCNB1IP1, MVK, TAX1BP1, C1orf198, HCN3, SLCO2B1, MYOF, IL36B, SYT17, SAMD12, CYP1B1, CSF2, RHOU, ZFYVE1, OPN5, MASP1, GULP1, UBL4A, SAMD14, RASEF, FOSL2, BDNF, MUCL3, NATD1,
HMGCS1, NKD2, SOD3, SEMA3G, ZDHHC8, MAP2K3, ENC1, SLC25A45, PSG9, C22orf23, FNDC11, RRAGD, NAMPT, FASN, CDC42EP2, SLC25A16, MPG, WFIKKN2, OR4K17, SLC6A6, CHST8, PGF, HMCN2, FOS, GLP2R,
H2BC26, SLC25A36, PPM1H, MXD1, LIF, TENT5A, VNN1, VTN, ST8SIA5, AMOTL2, CRYBG2, PDP2, FOSB, RTN4R, MSI1, PINK1, FNIP1, PLK3, TMEM97, PGPEP1, IGSF8, PI4K2A, USP32, KRTAP5-1, GPR37L1,
PTPRM, BICDL1, TACSTD2, ASAH1, DAB2, UBD, OSCAR, GREB1, ACD, MACF1, NCAPG, PXDC1, OPLAH, KAZN, C1R, ALPK3, CALCOCO1, RRAS2, PLA2G6, NME1-NME2, GRM1, PLEKHB2, OR11A1, FTL, SRPX2,
RRAGC, RERG, LURAP1L, XKR3, H2BC5, CLCN7, FLVCR1, ACACA, TUFT1, ARMH4, H2AC25, C14orf93, P3H3, ACSL1, GAREM1, ADCY10, VWF, KCNQ4, ESRRA, ITGAX, TRPV3, NSG2, OSR1, MUC13, RASGEF1A,
NEURL3, CHEK2, ELOA2, SCD, CXXC1, CDHR1, SHC2, KIF17, B3GNT5, CCL2, BSN, SLC25A1, MMP24, DDX4, UVRAG, WSB1, ADM, GATA6, SERTAD2, FOXO1, CSMD3, TIGAR, CYP51A1, KIF1A, KLHL29,
SGIP1, SH3D19, F2RL2, IRGC
